Organism: Mus musculus
Source: Enrichr library Drug Perturbations from GEO 2014
Set type: genes differentially expressed after treatment with a drug or compound
Resource: http://www.ncbi.nlm.nih.gov/geo/

Up-regulated or higher (71):
- H2-Ab1 (histocompatibility 2, class II antigen A, beta 1)
- Lyz2 (lysozyme 2)
- Pea15a (proliferation and apoptosis adaptor protein 15A)
- Cldn5 (claudin 5)
- Ptgds (prostaglandin D2 synthase (brain))
- Gm6793 (predicted gene 6793)
- S100a8 (S100 calcium binding protein A8 (calgranulin A))
- Srxn1 (sulfiredoxin 1 homolog (S. cerevisiae))
- Klk1 (kallikrein 1)
- Rhob (ras homolog family member B)
- Nfkbia (nuclear factor of kappa light polypeptide gene enhancer in B cells inhibitor, alpha)
- Ets2 (Ets proto-oncogene 2, transcription factor)
- Luc7l3 (LUC7-like 3 (S. cerevisiae))
- Itsn1 (intersectin 1 (SH3 domain protein 1A))
- Tsnax (translin-associated factor X)
- Rps15 (ribosomal protein S15)
- Ncdn (neurochondrin)
- S100a9 (S100 calcium binding protein A9 (calgranulin B))
- Rps8 (ribosomal protein S8)
- Mcpt4 (mast cell protease 4)
- Mela (melanoma antigen)
- Kank2 (KN motif and ankyrin repeat domains 2)
- Myo1h (myosin 1H)
- Pim3 (Pim3, proto-oncogene, serine/threonine kinase)
- Efhd1 (EF hand domain containing 1)
- Cd209g (CD209g antigen)
- Mcpt2 (mast cell protease 2)
- Angptl4 (angiopoietin-like 4)
- Smoc2 (SPARC related modular calcium binding 2)
- Csf1r (colony stimulating factor 1 receptor)
- Krt19 (keratin 19)
- Cd74 (CD74 antigen (invariant polypeptide of major histocompatibility complex, class II antigen-associated))
- Ngp (neutrophilic granule protein)
- Hp (haptoglobin)
- Ptprb (protein tyrosine phosphatase receptor type B)
- Dvl1 (dishevelled segment polarity protein 1)
- Kctd10 (potassium channel tetramerisation domain containing 10)
- Fads2 (fatty acid desaturase 2)
- Cplx1 (complexin 1)
- Klf6 (Kruppel-like transcription factor 6)
- Angptl7 (angiopoietin-like 7)
- Acta2 (actin alpha 2, smooth muscle, aorta)
- Hnrnpa1 (heterogeneous nuclear ribonucleoprotein A1)
- Ly6e (lymphocyte antigen 6 family member E)
- Cntd1 (cyclin N-terminal domain containing 1)
- Ccl21b (C-C motif chemokine ligand 21B (leucine))
- Cxcl13 (C-X-C motif chemokine ligand 13)
- Ndrg1 (N-myc downstream regulated gene 1)
- Eno2 (enolase 2, gamma neuronal)
- Pxn (paxillin)
- Usp7 (ubiquitin specific peptidase 7)
- E430024C06RIK
- Camp (cathelicidin antimicrobial peptide)
- Mbp (myelin basic protein)
- Coro1a (coronin, actin binding protein 1A)
- Cma1 (chymase 1, mast cell)
- Slfn4 (schlafen 4)
- Ccdc47 (coiled-coil domain containing 47)
- Rpl41 (ribosomal protein L41)
- Malat1 (metastasis associated lung adenocarcinoma transcript 1 (non-coding RNA))
- Smarcd2 (SWI/SNF related BAF chromatin remodeling complex subunit D2)
- Ldlr (low density lipoprotein receptor)
- Apold1 (apolipoprotein L domain containing 1)
- Cytl1 (cytokine-like 1)
- Sptbn1 (spectrin beta, non-erythrocytic 1)
- Calm1 (calmodulin 1)
- Retnla (resistin like alpha)
- Pdzd4 (PDZ domain containing 4)
- Smad4 (SMAD family member 4)
- Cd209f (CD209f antigen)
- Tpsb2 (tryptase beta 2)

Down-regulated or lower (151):
Comp, Myoc, Snrnp27, H3f3a, Fam178b, Col3a1, Rps15a, Tgfbr3, Tpm1, Rpl38, Ndufc1, Rnf7, Naca, LOC100504128, Rbp1, BC021831, Fxyd5, Rpl31, Col1a1, Ndufb4c, Pvalb, Cxcl12, Pcolce, Itm2a, Coxfa4,
Actb, Grpel1, C4b, Myh4, Oaz1-ps, Cd302, Comt, Psma3, Ptp4a2, Ndufs3, Ecrg4, Calm2, Rps27l, Snrpg, Ctxn3, Mrpl42, Ank2, Sparc, Cyb5a, Nfib, Derl2, Nenf, Col5a2, Lum, Eif4a1,
Hspe1, Thy1, Mdh1, Myl3, Ccl8, Arl3, Ndufs5, Atp5me, Dcn, Rpl22l1, Nr2f2, Eif3f, Lepr, Immp1l, Kdelr2, Eif3i, Cp, Commd1, H2bc24, Fabp4, Vim, Serpinh1, G0s2, Igf1, Ndufa8,
Arpc1b, LOC100045848, Tmsb10, Srp14, Rbms3, Fn1, Tnni2, Id3, Atp2a1, Myl2, Slirp, Hsd17b11, Rbm3, Fabp3, Mmp23, Tceal9, Ndufa7, Trarg1, Tpm2, Sfrp5, Zfyve21, C1qbp, Dynll1, Cidec, Scp2,
Acta1, Aebp1, Fos, Selenok, Eif2s2, Snrpd2, S100a4, Ccl12, Ndufaf8, Acot13, H3f5, Tnxb, Tspan31, Rps2-ps6, Pmp2, Atp6v0c, Mgp, Cct3, Ndufb9, Cox8b, Gm5805, Timp2, Prdx1, Sfrp1, Sfrp4,
Ndufa1, Ccn3, Mylpf, Nfu1, Serbp1, Dynlt1a, Myl1, Tug1, Gm3150, Gtf2a2, Gpc3, Tnnt3, Wfdc17, Sec61b, Tnnc2, Ssr4, Esd, Fkbp7, Mpc1, Acsl1, Gpx3, Sephs2, Ccl11, Trappc2l, Xbp1,
Apoc1

Set: rosiglitazone mus musculus gpl1261 diabetes gds4036 chdir
Study: GDS4036
